CPC013 PC3 6H-BRD-K64606589-10.0
Homo sapiens, Enrichr library LINCS L1000 Chem Pert

Set type: genes differentially expressed after treatment with a drug or compound
Resource: https://clue.io/

Up-regulated or higher (176):
ABCC6, ABR, ACADL, ACKR4, ACLY, ADCK2, ADH5, AHCYL2, AKAP8L, AKR1C2, AKR1C3, ALOX5AP, ANK1, ANKRA2, ANXA2, AP1G2, AP1S1, APBB2, APMAP, APOA1, APOE, ARHGAP11A, ARHGAP28, ARHGEF18, ARID1A,
ARL4D, ATAD2, ATP5PF, AURKB, AVP, BAX, BIN3, BMP3, BNIP3, C11orf71, C1QA, C1QB, CA12, CALCRL, CALD1, CALU, CAPN9, CAPRIN1, CCDC144A, CCDC59, CCNA1, CCND1, CCR9, CCT8, CD8B,
CEP68, CEP72, CHMP4A, CHRDL1, CLCN7, CLEC4A, CLU, CNKSR1, COCH, COL1A1, COPS7B, COPS8, CORO1A, CREG1, CRH, CRISP1, CTNNA1, CYLD, DDX52, DHRS12, DHX38, DICER1, DMTN, DNAH3, DNASE1L3,
DNMT3L, DPT, DPY19L4, DRD1, DST, DSTNP2, DTX2, EDA, EDEM3, ELK1, EMG1, ENSA, EPS8L1, FBXL12, FBXO24, FGG, FLAD1, FLNA, FOSL2, FOXC2, FSHB, GABRA6, GADD45A, GAPVD1, GJB5,
GNAI3, GNB5, GOLGA1, GPR22, GRWD1, GTF2E2, GTF2F1, GULP1, HIGD1B, HOMER2, HOXB9, HSPH1, IGHM, IKBKE, IL22RA1, IRS1, ISOC1, KCNJ13, KCNK10, KIF18B, LAMA3, LAP3, LHFPL6, MAP3K4, MELK,
MGRN1, MIA2, MPIG6B, MRM1, MTERF3, MVP, MXI1, NAXD, NEUROG3, NOTCH1, NPTN, NPTX1, NPY, NRF1, NRG1, NRXN3, NUP188, OGDH, OGFRL1, PAGR1, PATJ, PLS1, POGLUT2, POU5F1P4, PPP2R5D,
PRAMEF11, PRCP, PRDX3, PROS1, PRUNE1, PSIP1, PTK2B, PTMA, PTPRC, PTPRF, RETREG2, REX1BD, RIPOR1, RPS2P45, STUM, STX1A, TAF7L, TCP11L1, TGFB2, THAP12, TMEM97, TRAPPC11, UBE2C, ZNF451, ZNF512B,
ZNF586

Down-regulated or lower (86):
- AASDHPPT (aminoadipate-semialdehyde dehydrogenase-phosphopantetheinyl transferase)
- ABHD17A (abhydrolase domain containing 17A, depalmitoylase)
- ACTR2 (actin related protein 2)
- ACTR5 (actin related protein 5)
- ACVR1 (activin A receptor type 1)
- ADAMTS9 (ADAM metallopeptidase with thrombospondin type 1 motif 9)
- ALX3 (ALX homeobox 3)
- AMACR (alpha-methylacyl-CoA racemase)
- ARHGAP25 (Rho GTPase activating protein 25)
- ARHGAP32 (Rho GTPase activating protein 32)
- ARHGEF40 (Rho guanine nucleotide exchange factor 40)
- ARIH2 (ariadne RBR E3 ubiquitin protein ligase 2)
- ASGR1 (asialoglycoprotein receptor 1)
- ATP2A3 (ATPase sarcoplasmic/endoplasmic reticulum Ca2+ transporting 3)
- AURKA (aurora kinase A)
- B3GALT1 (beta-1,3-galactosyltransferase 1)
- BAHCC1 (BAH domain and coiled-coil containing 1)
- BAMBI (BMP and activin membrane bound inhibitor)
- BBIP1 (BBSome interacting protein 1)
- BHLHE40 (basic helix-loop-helix family member e40)
- BIN1 (bridging integrator 1)
- BMP6 (bone morphogenetic protein 6)
- BPHL (biphenyl hydrolase like)
- C2 (complement C2)
- C2CD2 (C2 calcium dependent domain containing 2)
- C3 (complement C3)
- CADM4 (cell adhesion molecule 4)
- CASP3 (caspase 3)
- CDK5RAP3 (CDK5 regulatory subunit associated protein 3)
- CDKN1C (cyclin dependent kinase inhibitor 1C)
- CGGBP1 (CGG triplet repeat binding protein 1)
- CISD1 (CDGSH iron sulfur domain 1)
- CLIC3 (CLIC family member 3)
- COL4A6 (collagen type IV alpha 6 chain)
- COL6A1 (collagen type VI alpha 1 chain)
- CROCC (ciliary rootlet coiled-coil, rootletin)
- CYP1A1 (cytochrome P450 family 1 subfamily A member 1)
- DAXX (death domain associated protein)
- DDX3X (DEAD-box helicase 3 X-linked)
- DMAC2L (distal membrane arm assembly component 2 like)
- DNAJC6 (DnaJ heat shock protein family (Hsp40) member C6)
- ELAVL1 (ELAV like RNA binding protein 1)
- ELF5 (E74 like ETS transcription factor 5)
- ELK4 (ETS transcription factor ELK4)
- ERLIN1 (ER lipid raft associated 1)
- EXOSC4 (exosome component 4)
- FBXO28 (F-box protein 28)
- FGA (fibrinogen alpha chain)
- FKBP4 (FKBP prolyl isomerase 4)
- FOXG1 (forkhead box G1)
- FTSJ1 (FtsJ RNA 2'-O-methyltransferase 1)
- GABRP (gamma-aminobutyric acid type A receptor subunit pi)
- GAPDH (glyceraldehyde-3-phosphate dehydrogenase)
- GNPDA1 (glucosamine-6-phosphate deaminase 1)
- GOSR2 (golgi SNAP receptor complex member 2)
- GPHN (gephyrin)
- GPR161 (G protein-coupled receptor 161)
- GPRASP3 (G protein-coupled receptor associated sorting protein family member 3)
- HMG20B (high mobility group 20B)
- HOXA10 (homeobox A10)
- HROB (homologous recombination factor with OB-fold)
- IFNA2 (interferon alpha 2)
- JMJD6 (jumonji domain containing 6, arginine demethylase and lysine hydroxylase)
- LAMB4 (laminin subunit beta 4)
- LPGAT1 (lysophosphatidylglycerol acyltransferase 1)
- LYRM1 (LYR motif containing 1)
- MAPKAPK2 (MAPK activated protein kinase 2)
- METRN (meteorin, glial cell differentiation regulator)
- NIPSNAP1 (nipsnap homolog 1)
- NUP133 (nucleoporin 133)
- NUSAP1 (nucleolar and spindle associated protein 1)
- OXCT1 (3-oxoacid CoA-transferase 1)
- PCM1 (pericentriolar material 1)
- PRR15L (proline rich 15 like)
- RFX5 (regulatory factor X5)
- RPN1 (ribophorin I)
- RUVBL1 (RuvB like AAA ATPase 1)
- S100A13 (S100 calcium binding protein A13)
- SH3BP5 (SH3 domain binding protein 5)
- TARBP1 (tRNA guanosine 2 -O-methyltransferase TARBP1)
- TFDP1 (transcription factor Dp-1)
- TMCO1 (transmembrane and coiled-coil domains 1)
- TMT1A (thiol methyltransferase 1A)
- TRMT5 (tRNA methyltransferase 5)
- TSPAN4 (tetraspanin 4)
- UBE2L6 (ubiquitin conjugating enzyme E2 L6)
